GPR114 knockdown 96h MCF7
Homo sapiens, Enrichr library L1000 Kinase and GPCR Perturbations

Set type: genes differentially expressed after knockdown, knockout, mutation or overexpression of the named gene
Resource: https://clue.io/

Up-regulated or higher (300):
ABHD18, ACAA1, ACKR5, ADAM15, ADAM18, ADAM3A, ADORA1, AGK, ALG8, ALOX15, AMELX, ANKRD26, AP4E1, ARHGAP24, ARHGEF1, ARHGEF15, ATG10, ATP6V0A2, B3GALT5, BCO1, BLTP2, BLZF1, BPNT1, C14orf93, C19orf73,
CABP2, CATR1, CBLIF, CCKAR, CCL7, CCNA1, CCR3, CDC73, CDH8, CDH9, CDKL5, CELSR1, CEP135, CEP295, CEP57, CHAT, CHRM4, CHRNA10, CHRNG, CIRBP, CISD1, CLCA3P, CLEC1A, CLGN, CNOT6,
CNTN5, CRX, CRYBA1, CTBP2, CTNS, CXCR1, DBT, DCAF6, DDIT4, DDN, DDX50, DELEC1, DHRS7, DHX32, DIAPH2, DIAPH2-AS1, DISC1, DNAH9, DNAJC1, DNAJC17, DNALI1, DNASE1L3, DRC3, DRD2, DRICH1,
DTX2, E2F2, EEF1B2, ELL, EMX1, EXOSC1, FAM224A, FBXL15, FBXW11, FCGR2B, FETUB, FGD2, FOXB1, FRAT1, G6PC2, GCK, GHRHR, GLP1R, GLRA1, GLRA3, GMEB2, GML, GNAI1, GNPTAB, GNRH1,
GPR137, GRIA3, GRIK4, GRIN2B, GUCA1A, GUCY2D, H2BC12, H2BC6, H3-4, HCG9, HESX1, HK3, HOXA2, HPS5, HRH4, HSPA8, HTR1A, HTR4, IFNA14, IFNA7, IGF1R, IGHG1, IKZF1, IL18BP, INE1,
ING4, INHBC, INPP5K, INTS3, IRF2BP1, IRF9, KATNIP, KAZN, KCNA4, KIF22, KIF25, KIR3DL1, KRT38, KRT9, KSR1, LAP3, LGALS8, LIMK2, LINC00837, LINC01587, LIPE, LOC100505870, LOC257152, LOC729164, LPAL2,
LRFN3, LRTM1, LYZL6, MAPK4, MAPK9, MAU2, MED17, MIP, MLLT10, MMP24, MOS, MRPS10, MTM1, MYO15A, MYO3A, NDUFAF5, NEBL, NECAB2, NEU3, NEUROG3, NMBR, NPAT, NPM1, NRG2, ODR4,
OR10H3, OR2B6, OR2F2, OR6A2, OSGIN1, P2RX2, PAFAH2, PAPPA2, PAX7, PCDHA9, PCID2, PGP, PHF20, PHF3, PLAAT2, PLCXD1, PLIN1, PMS2P3, PODNL1, POLG, POLH, PPA1, PPP2CB, PPP5C, PRCC,
PRDM9, PRKCG, PTGER1, PTH, PURA, QPCTL, RAB11FIP3, RFX3, RFXANK, RGS4, RIOK3, ROBO4, RPE, RPL27, RPL32, RPL36A, RPL7A, RPS10, RPS2P45, RPS3, RPS6KA6, RREB1, RRP1B, RUNX1, SCAI,
SCN5A, SCO2, SCRN3, SEC14L3, SEMA7A, SERBP1, SERPINA4, SETDB1, SIGLEC7, SIRT7, SLC22A13, SLC27A3, SLC35A3, SLC39A1, SLC4A2, SLC50A1, SLC7A9, SLIT1, SMG9, SNX2, SP4, SRGAP3, SRSF8, STN1, STYK1,
SUCLA2, SUGP1, SYCP1, SYNJ2BP, SYT12, TAF7L, TAP2, TAS2R14, TAS2R3, TBX6, TCF20, TEX41, THAP4, THBS3, THRB, TIGD6, TIMM50, TK1, TM2D1, TMEM183A, TMEM8B, TMEM94, TNFRSF11A, TOMM70, TONSL,
TOX4, TRD, TREML2, TRIM3, TSHB, TSLIG3A, TTC22, TUB, TXK, VAV3, WAC, WAPL, WNT2B, WNT6, XRCC3, YME1L1, YWHAH-AS1, ZFP36, ZFP69B, ZNF205-AS1, ZNF224, ZNF277, ZNF507, ZNF710, ZZEF1

Down-regulated or lower (300):
AARSD1, ABHD6, ABLIM1, ADAP1, ADCK2, ADGRA3, ADGRE5, ADRA1D, AGO1, AKAP6, AMFR, AP1G1, APBA3, APC2, ARFGAP1, ARMC8, ARPIN, ARSL, AUNIP, B4GALT1, BAHD1, BFSP2, BZW1, C2CD5, CAMSAP1,
CBL, CBX5, CCNE1, CD300C, CD36, CDYL, CEBPZ, CFD, CFP, CHAC1, CHD1, CHL1, CHMP4A, CKAP4, CLASP2, CLIC4, CLIP2, CNOT3, CNTNAP1, COL18A1, COLEC10, COMMD9, CSNK1A1, CYP2U1, CYP4F2,
DCC, DENND2D, DHRS11, DICER1, DLAT, DNAJC16, DNM1, DOCK6, DOCK9, DPY19L1P1, DUSP3, EBNA1BP2, EEF1G, EHMT2, EIF2B5, EIF5A, ELAC1, ELP3, EMC8, ERAP1, ERCC2, FAM66D, FBXL5, FBXO22, FERMT1,
FGF18, FGF23, FHIP2B, FNBP4, FOSL1, FSCN2, GALR2, GFRA3, GPR39, GPX4, GUCY1A1, H4C13, HADHA, HDGFL3, HMG20B, HNRNPD, HNRNPDL, HOMER1, HOMER2, ICMT, IFNG, IFT22, ILK, INS, ITGB5,
KCNA2, KCNAB3, KCNB2, KCNH2, KCNH6, KDELR2, KHDC1L, KHDRBS1, KIF1C, KLHL21, KLHL23, KLHL29, KPNA4, KRT37, LBR, LGR5, LMNB2, LRRC40, LRRC75B, LUC7L, LYN, MACROD1, MAGEL2, MAML1, MAN2B1,
MAP3K9, MAP4K5, MATN3, MC1R, MED14, MFAP3, MINAR1, MKRN2, MON2, MRPL16, MRPL19, MSX1, MTA2, MTHFD1, MUSK, MYH1, MYH14, MYH15, MYNN, NASP, NBR1, NCBP2, NCOR1, NCOR2, NCS1,
NDUFA9, NECTIN3, NEIL1, NF1, NFKB2, NIN, NKX2-2, NMRK2, NNT, NPAS3, NPDC1, NRF1, NRG1, NUDT1, NXF1, OCLM, OGDHL, ONECUT1, OR1F2P, OXSR1, PAFAH1B1, PAK2, PAQR3, PARL, PAX1,
PAXBP1, PEX13, PFKFB2, PGAM2, PGAP6, PGPEP1, PHYH, PIGC, PIH1D1, PLPPR2, POLD1, POP5, PPIG, PPP2CA, PPP2R5E, PPP4R3B, PPP6R1, PRDM16, PROX1, PSG3, PSMB8, PSMC1, PSMD11, PSMD2, PTCH1,
PURG, PWP1, QKI, RALY, RGS11, RIF1, RNF121, RNF170, RNF2, RPIA, RPL21, RPS15A, RPS27, RRP8, SCN1A, SEMA5A, SEMA6D, SENP2, SENP5, SEPTIN8, SFMBT1, SGCD, SHANK2, SLC25A36, SLC26A10P,
SLC35F2, SLC37A1, SLC5A7, SLC61A1, SMIM14, SMIM8, SMPDL3B, SMURF1, SORBS3, SOX1, SPACA1, SPG21, SPINT2, SPP1, STUM, SUN1, TACC1, TACO1, TAF10, TBR1, TENM4, TFAM, TGFB1I1, THEM6, THY1,
TICAM1, TIMCC, TIMM13, TMEM109, TMEM132A, TMEM43, TMEM50A, TMEM70, TMPO, TNFRSF13B, TPR, TPT1, TPT1P8, TRAK2, TRIAP1, TRIM25, TRIP12, TRPC5, TTC33, TTTY15, TUBA1B, TUBA1C, TYMS, UBASH3A, UBE2D1,
USP4, USP6NL, UTP20, VASH2, VAT1, VHL, WDR83OS, WNT16, ZBED5, ZDHHC7, ZFP37, ZMYM6, ZNF142, ZNF250, ZNF3, ZNF304, ZNF460, ZNF484, ZNF551, ZNF586, ZNF629, ZNF749, ZNF8, ZNF813, ZPR1P1
